BD-85-IA32_10uM
Homo sapiens, Harmonizome dataset NIBR DRUG-seq U2OS MoA Box Gene Expression Profiles

Dose=10uM, 1-{(S)-3-[3-(4-Chloro-phenoxy)-azetidin-1-yl]-1-hydroxymethyl-propyl}-3-(5-ethyl-2-methyl-2H-pyrazol-3-yl)-urea, Chemokine CCR3 Antagonists targeting CCR3 (Novartis, 10287886)

Link: https://pubchem.ncbi.nlm.nih.gov/compound/10287886
Set type: drug perturbation
Association: gene-drug perturbation associations by differential expression of gene following drug perturbation
Measurement: gene expression by RNA-seq

Increased expression (7):
- SH3BGRL3 (SH3 domain binding glutamate rich protein like 3)
- PPP1R14B (protein phosphatase 1 regulatory inhibitor subunit 14B)
- SPCS1 (signal peptidase complex subunit 1)
- RPS2 (ribosomal protein S2)
- MT1E (metallothionein 1E)
- FTL (ferritin light chain)
- NME4 (NME/NM23 nucleoside diphosphate kinase 4)

Decreased expression (20):
- RPS3 (ribosomal protein S3)
- MYL6 (myosin light chain 6)
- C12orf57 (chromosome 12 open reading frame 57)
- RPS14 (ribosomal protein S14)
- RPS5 (ribosomal protein S5)
- COX8A (cytochrome c oxidase subunit 8A)
- RPL18 (ribosomal protein L18)
- LGALS1 (galectin 1)
- NPC2 (NPC intracellular cholesterol transporter 2)
- KRT17 (keratin 17)
- MAGED1 (MAGE family member D1)
- LAMTOR4 (late endosomal/lysosomal adaptor, MAPK and MTOR activator 4)
- RPS16 (ribosomal protein S16)
- UBE2C (ubiquitin conjugating enzyme E2 C)
- VPS28 (VPS28 subunit of ESCRT-I)
- PHPT1 (phosphohistidine phosphatase 1)
- RPL11 (ribosomal protein L11)
- RPL18A (ribosomal protein L18a)
- RBP1 (retinol binding protein 1)
- RPS28 (ribosomal protein S28)
